# PLEKHJ1

Organism: Homo sapiens
Source: Harmonizome dataset LINCS L1000 CMAP CRISPR Knockout Consensus Signatures
Set type: gene perturbation
Association: gene-gene associations by differential expression of gene A following perturbation of gene B
Measurement: gene expression by L1000 assay

pleckstrin homology domain containing, family J member 1.  (NCBI Entrez Gene Database, 55111)

Increased expression (250):
RPS4Y1, RGCC, PCLAF, NRCAM, FXYD5, TYMS, PCNA, MCAM, CRYBG1, PTGER4, LGALS13, RGS5, CAMK2N1, LAMA4, LAPTM5, NFKBIE, GAPDH, IFI44, FLT1, TRIB3, IFI44L, GNAS, CD93, TIMM9, RMND1,
SLC25A46, TBC1D1, ZEB1, ADGRF5, PNMA2, G0S2, PFKL, KDM5D, DLD, PSMD10, ACKR3, RGS1, S100A10, ANOS1, CD69, LSP1, ACTG2, ABCG1, GABRE, AKR1B10, LCP1, CDH5, SH2B3, LAMB1, SPINK2,
EEF1A2, SUMO3, PCK2, ERG, AQP1, RFTN1, CCNA2, CP, SLC3A1, RUBCNL, ENPEP, ERAP1, GPX3, PCGF2, FAM30A, CEACAM1, MTMR11, GALNT12, OLFML2A, KDR, NUSAP1, FHL1, CD200, SOBP, H2AZ2,
TRAF5, BEX4, ZNF277, ADARB1, TCTA, GPR183, PAPSS2, ACOX2, CHEK1, GRB7, VSIG4, MEN1, IL10RB, GUSBP3, SNCAIP, MRPL39, SMAD3, STAB1, OXA1L, HOPX, CFTR, MOXD1, NEDD9, TGFB1, PODXL,
CGRRF1, KIF2C, OAS2, ITM2A, RPP38, EMCN, SYNPO, FLNA, GATA2, PTGIS, GATD3, MPO, PTBP3, JCAD, CD44, CCNB1IP1, BCAT1, TIE1, DHRS2, PIGP, APOLD1, C14orf132, CD83, FN1, EXT1,
RGS10, ARMCX1, DPYSL3, NT5C2, HOXB7, PFKP, NTAQ1, CAST, PLVAP, CXCL10, HNMT, TBX2, HBEGF, ARHGDIB, IGBP1, DUSP5, TAF9, CD34, EGR1, SP110, BCL3, DMTF1, VTI1B, ACTA2, ECM1,
SYNJ2, OLR1, GJA1, CDH6, ATP10B, VPS28, COL21A1, EPB41L1, MOAP1, PLA2G2A, ATF3, OCRL, IARS1, PHLDA2, HEY1, LXN, SELL, CTSH, HDDC2, PGF, SLC16A6, PLCB1, XPO7, KCNN4, SHB,
RTRAF, CRK, MCUR1, OAS1, TUBB2A, SCD, GCLC, PSMB8, VWF, MRPS16, IFI16, AOPEP, BHMT2, THBS2, MMD, LGALS4, REEP5, ENOPH1, PLN, MX2, MYL12B, ATF4, SNAPC1, ALOX5AP, SLC7A1,
RAB31, C1orf54, FOSL2, MCM6, AGTPBP1, ABCC3, ALKBH1, POLE2, SLC7A7, MEP1A, PTGER3, RGS3, RARRES1, ADGRL4, HAUS4, MECOM, GCH1, SAMD4A, FKBP1B, DHDDS, ADA, MAOA, JAG1, NR4A2, AP5M1,
MAP3K8, GSDMB, BCL10, TNS1, PLEK2, P2RX4, PFN2, THEM6, SUSD4, PBX1, CX3CL1, NOTCH1, CMAHP, MMRN2, PSMA3, ANGPT2, COX7C, LETMD1, IGFBP4, ATOX1, EGR2, SFXN3, ITGAM, ZBTB1, LGALS3BP

Decreased expression (249):
SCGB1D2, CXCL14, IL7R, CXCL13, SFRP1, SCGB2A2, JCHAIN, PPBP, DNAJB6, CCNF, MAFB, ADI1, SYT1, ID4, SELENOP, PLEKHJ1, MMP1, LAPTM4B, PF4, HSPA1A, HLA-DRA, TPSAB1, CYCS, FST, SERPINE2,
DLK1, TFF3, DSP, ROBO1, ENAH, PPP3CA, CHERP, TMT1A, MYBL1, PRDX2, CTSV, KDM3A, SIRT3, ID1, ASRGL1, SCGB2A1, PTN, CXCL8, RESF1, SERPINA1, KRAS, CYRIA, CCDC92, ACD, LYN,
PRKAR2B, CD74, POU2AF1, LPCAT1, TMEM45A, ARID4A, GMPR, SCAND1, SERPINF1, PERP, LMNB2, TECR, COBL, CTBP2, KLK11, KRT6B, ACTA1, ITPRID2, CIRBP, TM7SF2, ADD3, PWWP3A, KRT14, MED16, TMEM41B,
PSMD2, MYCL, GATA3, CYBRD1, SLC19A2, BANK1, NELL2, ZBTB18, ZBTB16, KRT5, PRDX4, GAS6, DEPTOR, LYPLA1, PLK1, SUN1, TSPAN13, RNASE1, KRT17, MUC1, CDC20, PDGFRL, IKZF1, SMYD2, WDR18,
ST6GALNAC2, IL6ST, GPRC5A, MXD4, LDOC1, LRRC15, GNA11, DLX2, LYZ, NSG1, ESR1, SOSTDC1, NUP85, DPY19L1, COL4A5, TRIM29, NXF3, TNNI2, YKT6, SLC5A6, VPREB3, CDC34, PRKCZ, HAL, CD79A,
CPS1, PCSK6, PTP4A2, HNRNPM, GREB1, ALOX15B, AMPD1, HSD17B12, DSG3, CACNA2D2, KRT16, APOA1, ASCL1, SERPINB7, VTCN1, HLA-DRB1, KLRF1, GAS1, AKR1C1, KLF5, EMP3, GZMB, LRP3, ABCA3, AMDHD2,
PDZRN3, PENK, BTG2, OAZ1, MKNK2, PALM, CYB5R1, SLC30A1, XIC, PFKM, SEL1L3, TTN, PLA2G7, ZNF91, GZMK, PPIE, LORICRIN, MCOLN1, GLIPR1, TLCD3A, GPNMB, SORBS2, CLDND1, ADCY9, MYBPC2,
CD8A, CLDN1, SFTPA2, HAT1, ALCAM, TNNC2, RRS1, IRS2, EPHA4, ZNF395, TIMM22, VAV3, SCN3A, PRKCQ, CCN5, HMG20B, HBZ, HMGN3, ABHD17A, DDX21, NRGN, UAP1, LAMP1, CRLF1, FSD1,
PIN1, EYA2, MYL1, CXCR2, SLPI, SRD5A1, RAP1GAP, ZBTB20, ANK2, DCLK1, DNALI1, APMAP, MMP3, MYL2, RRN3, BBOX1, CD63, NLRP2, TOP1, ELF5, MZB1, AKR7A3, CENPE, TGFBI, UBE2S,
CSGALNACT1, OPN3, DCBLD2, HMGB3, NEO1, CRYM, TIMP1, GATA1, CD320, SERPINI1, MYL11, DSG1, RPS26, GLG1, GALK1, SPTSSA, DHRS1, BABAM1, PRKCI, GZMA, MOK, ACTN3, TOB1, NPC2

Link: https://ncbi.nlm.nih.gov/gene/55111
